Set: Investigate Regulated Casz1 C2C12 GSE126144 4
Species: Mus musculus
Database: Enrichr library RNAseq Automatic GEO Signatures Mouse
Study: GSE126144
Set type: genes differentially expressed between conditions of a GEO RNA-seq study

Up-regulated or higher (250):
Abat Abca9 Adam23 Adamts10 Adamts2 Adgra2 Adh7 AIM1 Aldh2 Aldh3a1 Amer1 Angpt1 Ankrd29 Antxr1 Aoc3 Apln Aqp1 Arhgap18 Arsa Arsj Aspn Atoh8 Bicc1 Bmf Bmp4
Bpnt2 Brinp3 C1s1 Ca13 Ca3 Calcrl Capn6 Cav1 Ccn5 Ccnd1 Cd34 Cdk14 Cdkn1c Cebpa Clmp Col11a1 Col14a1 Col16a1 Col1a1 Col1a2 Col6a1 Col6a2 Col8a1 Col8a2 Cx3cl1
Cxcl12 Cxcl14 Cxcl5 Cyp1b1 Cyp39a1 Dkk3 Ecm2 Ednra Egfr Ehd3 Emb Emilin1 Emilin2 Enpp2 Esr1 Fam110b Fat4 Fbln1 Fbln7 Fgf7 Fggy Fmnl2 Fmo1 Fmod Foxred2
Fstl1 Gap43 Gas1 Gas2 Gas6 Gbp2 Gbp2b Gbp7 Gcnt1 Ghr Gja1 Glis3 Glt8d2 Glul Gpc6 Gpm6b Gsta4 Gstm1 Gulp1 Gxylt2 Hmcn1 Igf1 Igfbp3 Igfbp4 Igsf10
Il17rd Il1rn Insyn1 Islr Ism1 Itga1 Itga11 Jak2 Kbtbd11 Kcnmb4 Kitl L3mbtl3 Lama4 Lfng Lifr Lix1 Lix1l Lmcd1 Lpar4 Lpl Lrrc17 Lrrc75b Lurap1l Ly6a Marcks
Matn2 Mcc Megf6 Mest Hgf Mfap5 Mmp16 Mmp19 Mmp2 Mmp28 Myf5 Myl12b Mylk Naalad2 Nadk2 Ndrg3 Net1 Nfib Nid2 Nkd2 Nrep Nsg1 Nt5dc2 Ogn Olfml3
Omd Id3 Pappa Parm1 Pcdh18 Pcolce Pde8a Pdgfra Pi15 Pid1 Pik3ip1 Pik3r1 Plat Plcb1 Ccn3 Plxnd1 Podxl2 Postn Prrg1 Prrx1 Pten Ptgfr Pgf Ptn Ptpn13 Ptx3
Rab2b Rab30 Rab3d Ranbp3l Rassf2 Rbp1 Rgl1 Rigi Rnd3 Rnf150 Ror1 Rspo3 Rtn4rl1 Rxra S1pr3 Samhd1 Sash1 Scarf2 Selenop Sema3f Serpine2 Sesn3 Setbp1 Sfrp1 Sfrp2
Sh3rf3 Shc2 Slc16a3 Slc1a3 Slc24a3 Slc6a2 Slc7a2 Slc8a1 Smarca2 Snai2 Sncaip Sned1 Sntb2 Sord Sparc Sparcl1 Spon2 Spry2 Sqor Stmn2 Sulf2 Svep1 Synm Tap2 Tbc1d2b
Tent5a Tgfbr3 Tgm2 Tgm5 Thbd Thbs2 Thra Thsd7a Timp3 Tlr2 Tmem119 Tnfrsf1b Tnfrsf21 Tpst1 Tril Trim12c Trps1 Tspan18 Ttyh3 Txnip Ugt1a6a Unc5c Zfp423 Zfp503

Down-regulated or lower (250):
Lrrfip1 Alpk3 Arhgef26 Cand2 Akap6 Herpud1 Popdc3 Tuba4a Mybph Inppl1 Pygm Tnnt3 Hecw2 Arpp21 Casz1 Map3k20 Ece1 Kcnf1 Cavin4 Rassf7 Mapt Rassf3 Hjv Unc45b Tmbim1
Neurl1a Mymk Psat1 Pttg1ip Erbb3 Klhl31 Cdkn1a Ehd4 Eda2r Aen Ankrd1 Scn4a Epha4 Myom3 Chrnd Txlnb Fads3 Csrp3 Atp2a1 Fst Myo18a Sorcs2 Eno3 Gpc1 Obscn
Mmd Dusp18 Slc4a3 Rbm24 Msi2 Frmpd1 Baiap2l1 Sulf1 Tnnc2 Egln3 Atp2a2 Usp13 Stom Mfap3l Myh3 Cobl Cap2 Tnni1 Myl4 Sort1 Tead4 Zfp568 Rell1 Cd36 Porcn
Adamtsl2 Pmaip1 Ablim3 Rnf128 Prkag3 Atp1a2 Ubxn4 Prkaa2 Gadd45a Inpp4b Tceal7 Mllt11 Lmo7 Anxa11 2310022B05Rik Fabp3 Ckm Mef2c Actc1 Myoz2 E2f2 Sema7a Apobec2 Igfbp5 Abl2
Ebp Myl6b Mttp Cemip Tmem182 Acta1 Nptx1 Scrib Nav2 Lpgat1 Itgb1bp2 Tbc1d8 Acadl Sik1 Sgcg C1qtnf3 Hbegf Pcdh7 Plpp7 Actn3 Myh7 Zfp106 Cfap43 Tor3a Jsrp1
Ldb3 Trdn Clic5 Mylpf Ccdc134 Tubb6 Hspb7 Cfl2 Msln Des Bhlhe40 Anxa8 Myom2 Chpt1 Smyd1 Serinc3 Klhdc8a Myh2 Jph2 Trim63 Cbx5 Abra Lmod3 Resf1 Megf10
Tmtc3 Mb Casq2 Chrnb1 Cdh13 Klhl41 Lmod2 1110002E22Rik Cacnb1 Itga7 Slc49a3 Tmem109 Klhl40 Rbm38 Slc35e4 Pcolce2 Trim72 Tnnt2 Ammecr1 Pacsin2 Pfkm Wnt9a Arl6ip5 Pik3cb Stac3
Sipa1l2 Myom1 Pkhd1 Ankrd23 Srl Coq8a Cd164 Mcu Ckb Shroom3 Rap1gap2 BC051019 Myl1 Chrng Fgf21 Ano5 Actn2 Itga6 Pacsin3 Zfp622 Npnt Marchf11 Gprc5c Mboat2 Ppfia4
Patj Tnnc1 Obsl1 Cavin2 Pgm5 Klhl30 Slc20a2 Tnni2 Cers6 Tbx15 Cd55 Adamts14 Slf1 Fam171a2 Adss1 Ccnd3 Fam167a Hrc Pdgfb Ttc9 Mamdc2 Dysf Ptprd Tnfrsf23 Cacna1s
Myh1 Mymx Pkig Nes Itgb6 Jph1 Musk Erfe Sntb1 Trim54 Myh8 Ndrg4 Myh4 Cacna2d1 Dhcr24 Loxl2 Styxl2 Hk2 Ryr1 Atosb Fzd3 Tmem38a Trim55 Myog Lss
